Compound: bambuterol
Species: Homo sapiens
Database: DSigDB
Evidence: expression signature from Connectivity Map microarrays

Down in HL60 cells (1):
ADAM9

Down in MCF7 cells (1):
- ZNF652 (zinc finger protein 652)

Down in PC3 cells (2):
- LINC00273 (long independently transcribed non-coding RNA 273)
- RAD23B (RAD23 nucleotide excision repair protein B)
